Perturb_7336_KD_SUGP1_SRP286876
Homo sapiens, Harmonizome dataset PerturbAtlas Signatures of Differentially Expressed Genes for Gene Perturbations

KD perturbation targeting SUGP1 in HEK293T cell line (Study accession: SRP286876) (PerturbAtlas)

Set type: gene perturbation
Association: gene-gene perturbation associations by differential expression of gene A following perturbation of gene B
Measurement: gene expression by RNA-seq

Increased expression (100):
MYO15B ARRDC1 SH3BP5 TSPAN4 DDR2 SGPP2 PKDREJ WFS1 H1-0 SLC4A4 LRRC75A CARHSP1 CHM LRIG1 LPCAT3 LIMD1 TMOD1 DIPK1B GLIS2 NID2 GANC NOXO1 ZNF263 BICDL1 PDZD2
CTC1 MMP24OS SMPD3 TBX10 LOC122455342 TSSK2 STK17A DGKQ VIL1 CC2D2B GNG13 PARD6G EIF3G STC2 PLCH2 RECQL RAB6B CAPN2 RUFY2 PHF10 TFPT PLCD4 CCDC78 SLC22A23 LONP2
CDC25C HYI BBIP1 NCOR1 DCAF13 EPB41L4A TCHP OBSL1 SH3D19 AVIL ABTB2 SARM1 LONP1 CPSF4L ZC3HAV1L RPL15 GRIN2C IMPDH2 HERPUD2 TYW1 PHPT1 BTBD2 NR2C2 LGALS8 PITPNA
SRRM2 KIF2A PROX2 GAS2 ENTPD1 RB1CC1 DXO PDPK1 WDR33 RHOB ATG10 VPS13B GLOD4 IPPK SRR CCDC73 LOC100288842 QRFP AP1G2 SMURF1 ACO2 SEMA4D DAGLB MCM3AP RBPMS

Decreased expression (100):
UQCC6, KMO, ERAP1, METTL5, HSP90AA1, TEX2, FMNL1, LMNTD2, LDLRAD2, GATC, HSP90AB1, NOC2L, RTRAF, FADS1, NUP88, CD74, NCAPG, TAF9B, SLC19A1, FAR2, DNAJC24, CHRNA7, ANP32E, PHKG2, JMJD4,
ZC3H14, PRPF39, CLVS1, SRPX2, ZNF710, YBX1, SLC39A4, NUDT13, MROH8, YWHAE, IQCC, TRUB2, PPP1R12B, PMPCB, CDC14B, PPP1R1A, RLIG1, LUC7L3, USP50, FOXH1, BTG3, PNKP, RAB3GAP2, HMGN5, FAT2,
BRD3OS, MTHFD1, NDEL1, ATP6V1C2, COX11, LOC338667, LCORL, MARCHF7, TUBGCP2, COX20, TUBA1C, NASP, ICAM2, EPN3, MED16, TMCO4, RFC5, EIF5B, RBM25, PTMS, RANGRF, LECT2, PYROXD1, SZT2, BOP1,
DLD, BNIP3L, SNX22, LRRC7, CIMIP2A, SLC9B1, SLC9A3, TSACC, CHAD, CA14, ACOT13, NEB, CALR, DCDC2B, CCNA2, SCD, SMARCB1, CHRFAM7A, MARVELD3, FYRD1, ANKRD34A, HDGFL3, FRS3, PCOLCE, LRTOMT
